Organism: Homo sapiens
Source: Enrichr library LINCS L1000 Chem Pert
Set type: genes differentially expressed after treatment with a drug or compound
Resource: https://clue.io/

Up-regulated or higher (95):
- AGRN (agrin)
- CLDN7 (claudin 7)
- CCL25 (C-C motif chemokine ligand 25)
- ADH5 (alcohol dehydrogenase 5 (class III), chi polypeptide)
- ABCF2 (ATP binding cassette subfamily F member 2)
- DAPK1 (death associated protein kinase 1)
- CDC45 (cell division cycle 45)
- APOE (apolipoprotein E)
- DDX6 (DEAD-box helicase 6)
- FBXL12 (F-box and leucine rich repeat protein 12)
- CCKAR (cholecystokinin A receptor)
- COL8A2 (collagen type VIII alpha 2 chain)
- HNF4G (hepatocyte nuclear factor 4 gamma)
- SNCA (synuclein alpha)
- CAV2 (caveolin 2)
- ADD3 (adducin 3)
- PRKAG2 (protein kinase AMP-activated non-catalytic subunit gamma 2)
- KCNA10 (potassium voltage-gated channel subfamily A member 10)
- GPR22 (G protein-coupled receptor 22)
- CACNG5 (calcium voltage-gated channel auxiliary subunit gamma 5)
- ARHGAP35 (Rho GTPase activating protein 35)
- AKT3 (AKT serine/threonine kinase 3)
- SH3BP5 (SH3 domain binding protein 5)
- FAM149B1 (family with sequence similarity 149 member B1)
- TRIM13 (tripartite motif containing 13)
- MAIP1 (matrix AAA peptidase interacting protein 1)
- EMC7 (ER membrane protein complex subunit 7)
- UBQLN2 (ubiquilin 2)
- GABRA3 (gamma-aminobutyric acid type A receptor subunit alpha3)
- NPRL2 (NPR2 like, GATOR1 complex subunit)
- ASAP3 (ArfGAP with SH3 domain, ankyrin repeat and PH domain 3)
- JUN (Jun proto-oncogene, AP-1 transcription factor subunit)
- SLC5A6 (solute carrier family 5 member 6)
- ADCY2 (adenylate cyclase 2)
- FAM184A (family with sequence similarity 184 member A)
- EN1 (engrailed homeobox 1)
- CDH3 (cadherin 3)
- ING1 (inhibitor of growth family member 1)
- APOB (apolipoprotein B)
- GLP2R (glucagon like peptide 2 receptor)
- ATP2B1 (ATPase plasma membrane Ca2+ transporting 1)
- ITGA8 (integrin subunit alpha 8)
- IFNA2 (interferon alpha 2)
- C2CD5 (C2 calcium dependent domain containing 5)
- PMP22 (peripheral myelin protein 22)
- CCL18 (C-C motif chemokine ligand 18)
- IL27RA (interleukin 27 receptor subunit alpha)
- ITFG2 (integrin alpha FG-GAP repeat containing 2)
- WASHC3 (WASH complex subunit 3)
- CDHR1 (cadherin related family member 1)
- BCLAF1 (BCL2 associated transcription factor 1)
- VIPAS39 (VPS33B interacting protein, apical-basolateral polarity regulator, spe-39 homolog)
- MNAT1 (MNAT1 component of CDK activating kinase)
- CENPI (centromere protein I)
- THAP11 (THAP domain containing 11)
- ERLIN1 (ER lipid raft associated 1)
- AFF1 (ALF transcription elongation factor 1)
- PHC1 (polyhomeotic homolog 1)
- CBLL1 (Cbl proto-oncogene like 1)
- CCR9 (C-C motif chemokine receptor 9)
- AAK1 (AP2 associated kinase 1)
- DNASE2 (deoxyribonuclease 2, lysosomal)
- COCH (cochlin)
- FBXO11 (F-box protein 11)
- GPD2 (glycerol-3-phosphate dehydrogenase 2)
- CEP83 (centrosomal protein 83)
- ASF1A (anti-silencing function 1A histone chaperone)
- HEMK1 (HemK methyltransferase 1, mitochondrial release factors N(5)-glutamine)
- ALMS1 (ALMS1 centrosome and basal body associated protein)
- APEH (acylaminoacyl-peptide hydrolase)
- ERAP1 (endoplasmic reticulum aminopeptidase 1)
- GRID2 (glutamate ionotropic receptor delta type subunit 2)
- ALDOB (aldolase, fructose-bisphosphate B)
- CRBN (cereblon)
- PRKAR1A (protein kinase cAMP-dependent type I regulatory subunit alpha)
- KCNA2 (potassium voltage-gated channel subfamily A member 2)
- CSHL1 (chorionic somatomammotropin hormone like 1)
- TCERG1 (transcription elongation regulator 1)
- ALG12 (ALG12 alpha-1,6-mannosyltransferase)
- ANP32A (acidic nuclear phosphoprotein 32 family member A)
- JPT2 (Jupiter microtubule associated homolog 2)
- NPC1 (NPC intracellular cholesterol transporter 1)
- EPOR (erythropoietin receptor)
- EDEM3 (ER degradation enhancing alpha-mannosidase like protein 3)
- URI1 (URI1 prefoldin like chaperone)
- BCR (BCR activator of RhoGEF and GTPase)
- NPBWR2 (neuropeptides B and W receptor 2)
- HSD17B11 (hydroxysteroid 17-beta dehydrogenase 11)
- STX1A (syntaxin 1A)
- PHKB (phosphorylase kinase regulatory subunit beta)
- DNTTIP2 (deoxynucleotidyltransferase terminal interacting protein 2)
- AAGAB (alpha and gamma adaptin binding protein)
- INF2 (inverted formin 2)
- ATP6V0C (ATPase H+ transporting V0 subunit c)
- ASRGL1 (asparaginase and isoaspartyl peptidase 1)

Down-regulated or lower (70):
ADGRE3, RPL39L, CCDC92, CDS1, CDC16, FLAD1, RAP1GDS1, PAFAH1B3, APAF1, SRC, KIFBP, CRYZ, FRAT2, DRAP1, CD320, ADCK2, DPY19L2P2, PTPN21, EIF4EBP1, CHST3, IL1R1, GRM1, LAMB4, NTRK2, FOLH1,
LAMA3, TRAM2, GOSR2, APC2, MELK, CRYBB1, EED, DUSP3, LRRC41, OXCT1, CRK, BCL6, GUCY1A2, CAPN1, HSPA13, AGGF1, BABAM2, CACNG2, CUL4A, CCL22, STAT5B, P4HA2, RETREG2, CASQ2, IDH3G,
KNOP1, DLX4, NOP16, ARL1, ATP6V1D, SACK1E, ODR4, APPBP2, AMH, AHCYL2, CDHR5, DEGS1, PPWD1, TMEM109, NR2E1, SMC4, DNPH1, KCNK7, TGFBR2, PTPRC

Gene list: CPC017 A549 24H-zk 164015-10.0
